Organism: Rattus norvegicus
Source: Enrichr library DrugMatrix
Set type: genes differentially expressed in rat or human cells and tissues after a compound
Resource: https://ntp.niehs.nih.gov/drugmatrix/

Up-regulated or higher (365):
Abhd17c, Acaa1b, Acaa2, Acadl, Acadm, Acox1, Acsl4, Acsm2, Acta2, Actl6a, Actr10, Adi1, Adtrp, Aif1, Alad, Alb, Amacr, Ankrd13c, Anxa1, Apcs, Apoc1, Apoe, Apoo, Aqp7, Arpc1a,
Arpin, Atp1b1, Atp5f1a, Atp5f1c, Atp5f1d, Atp5mc3, Atp5mf, Atp5pb, Atp5po, Atp6v0e2, Atp6v1c1, Atp6v1f, Atp6v1h, Babam2, Bbs2, Bcas2, Bdh2, Bola1, Bola3, Btf3, Bud31, C1h11orf58, C1h11orf98, C5h1orf210, Calb1,
Calm2, Calml4, Cbr4, Ccl6, Cd63, Cdc42, Cdc50a, Cdk1, Cdo1, Ces1c, Ces1e, Chchd3, Chrac1, Churc1, Ciao2a, Ciao2b, Cib1, Cideb, Clns1a, Cltrn, Cmbl, Commd6, Cops2, Cops9, Coq3,
Cox14, Cox7a2l, Cox7b, Cr1l, Crym, Csde1, Cstb, Ctsf, Cubn, Cyb5b, Cyp51, Dao, Dcn, Dcxr, Decr1, Defb1, Dnaja2, Dnajc15, Dnajc8, Dnttip2, Dpp7, Dusp11, Ehhadh, Eif2b4, Eif3h,
Eif4e, Eif5, Ephx1, Ephx2, Erlin1, Erp29, Exosc4, Fabp1, Fads3, Fam111a, Fam120a, Farsb, Fcgrt, Fgf9, Fh, Fibp, Fmc1, Fth1, Fuca1, G0s2, Gadd45gip1, Gbe1, Gchfr, Gclm, Gemin6,
Glod4, Glod5, Glrx3, Glul, Gnmt, Gnpnat1, Gprc5c, Gpx3, Gpx8, Grhpr, Grpel1, Gsr, Gsta2, Gsta3, Habp4, Hadh, Hao2, Hddc3, Hexa, Hikeshi, Hnrnpf, Hp, Hprt1, Hrg, Hsd17b10,
Hspbap1, Hspe1, Iah1, Ibsp, Id2, Idh3g, Immt, Kdelr2, Krcc1, L3hypdh, Lactb2, Lage3, Lamtor2, Ldha, LOC685548, LOC690109, Lsm5, Ltap1, Luc7l2, Lypla1, Lyz2, Mbl1, Mcrip2, Mdh2, Med21,
Mgmt, Mgp, Mpc1, Mrpl14, Mrpl15, Mrpl18, Mrpl28, Mrpl32, Mrpl41, Mrpl43, Mrps23, Mrps25, Mrps30, Mrps31, Mrps33, Mrps7, Mtarc2, Mtch2, Nae1, Naxe, Ncbp1, Ndfip1, Ndufb11, Ndufb5, Ndufb7,
Ndufb8, Ndufs2, Ndufv2, Necap1, Nedd8, Nfe2l2, Nipsnap1, Nit2, Nlgn2, Nme1, Nme2, Nubp1, Oplah, Palm2akap2, Parp16, Paxx, Pccb, Pdcd6ip, Pdia3, Pdzk1ip1, Pecr, Pef1, Pet100, Pex39, Pfdn5,
Pgcka1, Phb2, Phpt1, Pitrm1, Plaat3, Plpbp, Pnpt1, Polr2f, Polr2g, Pop5, Ppp1ca, Ppp1cc, Prdx1, Prdx2, Prdx4, Prodh2, Psma2, Psma4, Psma5, Psma6, Psmb3, Psmb4, Psmb7, Psmc1, Psmd6,
Psme1, Psph, Purb, Pxmp4, Rack1, Ran, Rangrf, Rarres2, Rbbp7, Rbis, Rbm39, Rbp1, Rfwd3, RGD1564906, RGD1565157, RGD1565889, Rheb, Rhoc, Rida, Rnaset2, Rnh1, Rpl13a, Rpl23, Rpl32, Rpl35a,
Rpl39, Rpl6, Rpp14, Rps10, Rps11, Rps17, Rps19, Rps20, Rps3a, Rps5, Rps6, Rps8, Rpsa, S100a16, Sar1b, Sat2, Sccpdh, Scp2, Sdf2l1, Selenof, Selenoh, Selenow, Sephs2, Serpina3c, Slc22a12,
Slc25a45, Slc3a2, Smc3, Smim8, Snrpel1, Sod1, Sox18, Spp2, Ssna1, St3gal6, Stmn1, Sub1, Sult1c2a, Sult1e1, Swi5, Taf11, Tagln, Tarbp2, Tbca, Terf2ip, Tfam, Tgoln2, Thap4, Thnsl2, Timm10,
Timm13, Timm23, Timm8a1, Tmbim6, Tmem11, Tmem14c, Tmem205, Tmem223, Tmem256, Tnc, Tpd52l2, Tpt1, Trappc2, Trappc6a, Trim35, Trir, Ttc1, Tuba1b, Txn1, Txndc12, Tyrobp, Uba3, Ube2e2, Ubl3, Ugdh,
Unc50, Uqcc2, Uqcrc2, Uqcrh, Urod, Use1, Vps25, Vps29, Washc3, Wfdc2, Xylb, Yipf5, Yrdc, Zfp36l1, Zfp746

Down-regulated or lower (235):
Aadat, Abhd14b, Acss2, Acy1, Adss2, Agxt2, Ak3, Akr1a1, Akr7a3, Anapc5, Anpep, Anxa5, Atp13a1, Atp5mc2, Atp6ap2, Atp6v1a, Atp6v1c2, Atrnl1, Bkgd, Bsg, Btbd2, C10h5orf15, C13h1orf115, C18h18orf32, C1qbp,
Cbx6, Ccdc47, Ccn2, Cd74, Cdipt, Cela1, Cfl1, Cisd1, Ckap5, Clcnka, Clp1, Cmpk1, Cmtr1, Cndp1, Cnpy3, Coa5, Col4a5, Copa, Cope, Coprs, Crat, Cryab, Cryz, Csrp1, Ctbp1,
Ctdsp1, Cul3, Cuta, Cxcl12, Cxxc5, Cycs, Ddx1, Dgkg, Dio1, Dpp4, Dusp3, Eci3, Eef2, Eif4g2, Entpd4, Epcam, Ermp1, Esd, Etnk1, Ezh1, Ezr, Fbp1, Folr1, Fxyd2, Gabarap,
Galnt11, Gatm, Gclc, Gdi2, Gga3, Gstt3, Gucy1b2, Haao, Hacl1, Hadhb, Hand1, Hbs1l, Hcfc1r1, Hdac1, Hdac6, Hmga2, Hmgn1, Hnrnpk, Hnrnpm, Hsbp1, Igfbp5, Igsf11, Ip6k1, Isyna1, Kank1,
Kcna2, Kdelr1, Khk, Kiaa1191, Krt7, Lamp1, Larp4b, Ldhd, Lgals3bp, LOC100125365, Lrp2, Lsm14a, Ltbp4, Maf1, Mag, Map4k3, Mat2b, Mbd3, Mfn2, Mgat3, Micos10, Mif, Myh9, Ndufa10l1, Ndufa3,
Ndufaf8, Ndufb10, Nedd4, Nherf1, Nid2, Ninj1, Nit1, Nnt, Nptxr, Nudt4, Osbpl9, Osgin1, Oxa1l, Pabir1, Pah, Pbld1, Pgk1, Pkig, Plbd2, Plcg1, Pmpca, Pnpla2, Pc, Ppp1r1a, Ppp2r1b,
Prelid1, Prkar2a, Prph, Psmd2, Pts, Puf60, Pyroxd2, Rab29, Rap1gap, Rbpms2, Rere, Rnf10, Rnf185, Rnf5, Rnpep, Rnps1, Rpl10, Rps15, RT1-Da, Sars1, Sdcbp, Sdhb, Sdhd, Selenop, Septin4,
Sert1, Sf3b2, Sft2d2, Slc19a1, Slc22a18, Slc22a2, Slc25a10, Slc25a3, Slc25a30, Slc38a2, Slc3a1, Slc6a18, Slc6a8, Slco1a1, Smad5, Smagp, Smim14, Smim7, Smpd1, Snw1, Snx3, Snx5, Sostdc1, Sparc, Sptbn1,
Sptlc1, Src, Stmp1, Stt3b, Sumo3, Sypl1, Tacr1, Tagln2, Taldo1, Tatdn2, Tbc1d14, Tcp1, Tff3, Tln1, Tmed9, Tmem50b, Tmlhe, Tns1, Tomm22, Top1, Tpcn1, Tpm4, Tprg1l, Trappc1, Trim28,
Tsc22d1, Tsen34, Tspan3, Txnip, Ube2b, Ubqln4, Umod, Vdac3, Wbp2, Zfp219

Gene set: Aspirin-375 mg/kg in Corn Oil-Rat-Kidney-1d
